Organism: Homo sapiens
Source: Enrichr library Proteomics Drug Atlas 2023
Set type: proteins whose abundance changes after treatment with a compound
Resource: https://www.nature.com/articles/s41587-022-01539-0

Up-regulated or higher (147):
- MFAP3L (microfibril associated protein 3 like)
- SERPINB8 (serpin family B member 8)
- SH3KBP1 (SH3 domain containing kinase binding protein 1)
- NIBAN1 (niban apoptosis regulator 1)
- SYNE3 (spectrin repeat containing nuclear envelope family member 3)
- SLFN5 (schlafen family member 5)
- DNTTIP1 (deoxynucleotidyltransferase terminal interacting protein 1)
- MYO18B (myosin XVIIIB)
- ITGB1 (integrin subunit beta 1)
- PCLO (piccolo presynaptic cytomatrix protein)
- ITPRIP (inositol 1,4,5-trisphosphate receptor interacting protein)
- CNTNAP3 (contactin associated protein family member 3)
- FERMT1 (FERM domain containing kindlin 1)
- JAG1 (jagged canonical Notch ligand 1)
- TRIB3 (tribbles pseudokinase 3)
- RBCK1 (RANBP2-type and C3HC4-type zinc finger containing 1)
- AHR (aryl hydrocarbon receptor)
- HMGA2 (high mobility group AT-hook 2)
- TIMP1 (TIMP metallopeptidase inhibitor 1)
- CORO2B (coronin 2B)
- PLAU (plasminogen activator, urokinase)
- ZFP36L1 (ZFP36 like 1 zinc finger CCCH-type)
- NAV2 (neuron navigator 2)
- ITGA2 (integrin subunit alpha 2)
- FBXL4 (F-box and leucine rich repeat protein 4)
- KMT2C (lysine methyltransferase 2C)
- UPP1 (uridine phosphorylase 1)
- STC2 (stanniocalcin 2)
- SOX6 (SRY-box transcription factor 6)
- KLK7 (kallikrein related peptidase 7)
- SLC20A1 (solute carrier family 20 member 1)
- MKS1 (MKS transition zone complex subunit 1)
- TINAGL1 (tubulointerstitial nephritis antigen like 1)
- PRNP (prion protein (Kanno blood group))
- SOX9 (SRY-box transcription factor 9)
- SELENOF (selenoprotein F)
- TMEM200A (transmembrane protein 200A)
- LAMC2 (laminin subunit gamma 2)
- SMTN (smoothelin)
- STK16 (serine/threonine kinase 16)
- CDCP1 (CUB domain containing protein 1)
- STEAP1 (STEAP family member 1)
- FAM110C (family with sequence similarity 110 member C)
- SLC7A11 (solute carrier family 7 member 11)
- TNFRSF6B (TNF receptor superfamily member 6b)
- MT2A (metallothionein 2A)
- PDLIM7 (PDZ and LIM domain 7)
- GPAT3 (glycerol-3-phosphate acyltransferase 3)
- EGR1 (early growth response 1)
- ITGA6 (integrin subunit alpha 6)
- FBXO10 (F-box protein 10)
- TGFB1 (transforming growth factor beta 1)
- AMOTL1 (angiomotin like 1)
- NRP1 (neuropilin 1)
- IFRD1 (interferon related developmental regulator 1)
- MEGF8 (multiple EGF like domains 8)
- NUS1 (NUS1 dehydrodolichyl diphosphate synthase subunit)
- ERRFI1 (ERBB receptor feedback inhibitor 1)
- SERPINI1 (serpin family I member 1)
- ARHGEF2 (Rho/Rac guanine nucleotide exchange factor 2)
- ULBP1 (UL16 binding protein 1)
- SESN1 (sestrin 1)
- ANO1 (anoctamin 1)
- AGPAT4 (1-acylglycerol-3-phosphate O-acyltransferase 4)
- NR4A1 (nuclear receptor subfamily 4 group A member 1)
- ANTXR2 (ANTXR cell adhesion molecule 2)
- PLIN2 (perilipin 2)
- S100A11 (S100 calcium binding protein A11)
- GAS6 (growth arrest specific 6)
- ABHD5 (abhydrolase domain containing 5, lysophosphatidic acid acyltransferase)
- DAP (death associated protein)
- LRRFIP1 (LRR binding FLII interacting protein 1)
- SYNJ2 (synaptojanin 2)
- NTSR1 (neurotensin receptor 1)
- ACSS2 (acyl-CoA synthetase short chain family member 2)
- SNTB1 (syntrophin beta 1)
- SERPINE2 (serpin family E member 2)
- VGF (VGF nerve growth factor inducible)
- FOSL1 (FOS like 1, AP-1 transcription factor subunit)
- MICAL2 (microtubule associated monooxygenase, calponin and LIM domain containing 2)
- RREB1 (ras responsive element binding protein 1)
- JUNB (JunB proto-oncogene, AP-1 transcription factor subunit)
- S100A14 (S100 calcium binding protein A14)
- LAMA3 (laminin subunit alpha 3)
- ACSL5 (acyl-CoA synthetase long chain family member 5)
- CEBPB (CCAAT enhancer binding protein beta)
- ITGB4 (integrin subunit beta 4)
- PEX7 (peroxisomal biogenesis factor 7)
- NR4A2 (nuclear receptor subfamily 4 group A member 2)
- PITPNC1 (phosphatidylinositol transfer protein cytoplasmic 1)
- SATB2 (SATB homeobox 2)
- ALAS1 (5'-aminolevulinate synthase 1)
- DUSP4 (dual specificity phosphatase 4)
- PLEK2 (pleckstrin 2)
- SMURF1 (SMAD specific E3 ubiquitin protein ligase 1)
- SLC1A4 (solute carrier family 1 member 4)
- PLPP3 (phospholipid phosphatase 3)
- KIAA1191 (KIAA1191)
- KLF4 (KLF transcription factor 4)
- CTSL (cathepsin L)
- MYH13 (myosin heavy chain 13)
- NDRG1 (N-myc downstream regulated 1)
- RBKS (ribokinase)
- PYGB (glycogen phosphorylase B)
- SEC11C (SEC11 homolog C, signal peptidase complex subunit)
- EGFR (epidermal growth factor receptor)
- SPRY4 (sprouty RTK signaling antagonist 4)
- KLK6 (kallikrein related peptidase 6)
- ZNF594 (zinc finger protein 594)
- SOCS2 (suppressor of cytokine signaling 2)
- DKK1 (dickkopf Wnt signaling pathway inhibitor 1)
- THSD4 (thrombospondin type 1 domain containing 4)
- HS3ST1 (heparan sulfate-glucosamine 3-sulfotransferase 1)
- ZDHHC6 (zDHHC palmitoyltransferase 6)
- SERPINE1 (serpin family E member 1)
- ANKH (ANKH inorganic pyrophosphate transport regulator)
- BCAR3 (BCAR3 adaptor protein, NSP family member)
- CHAC1 (ChaC glutathione specific gamma-glutamylcyclotransferase 1)
- KCNN4 (potassium calcium-activated channel subfamily N member 4)
- ABLIM3 (actin binding LIM protein family member 3)
- ADAMTS14 (ADAM metallopeptidase with thrombospondin type 1 motif 14)
- ZNF174 (zinc finger protein 174)
- TSPAN5 (tetraspanin 5)
- DUSP5 (dual specificity phosphatase 5)
- GOLT1B (golgi transport 1B)
- PXN (paxillin)
- LAMB3 (laminin subunit beta 3)
- PCK2 (phosphoenolpyruvate carboxykinase 2, mitochondrial)
- S100A16 (S100 calcium binding protein A16)
- SESN2 (sestrin 2)
- GJB3 (gap junction protein beta 3)
- RASA3 (RAS p21 protein activator 3)
- TGM2 (transglutaminase 2)
- APOB (apolipoprotein B)
- PSPH (phosphoserine phosphatase)
- ZXDB (zinc finger X-linked duplicated B)
- TSC22D1 (TSC22 domain family member 1)
- SMURF2 (SMAD specific E3 ubiquitin protein ligase 2)
- NT5E (5'-nucleotidase ecto)
- FUT8 (fucosyltransferase 8)
- TNS4 (tensin 4)
- ITGA3 (integrin subunit alpha 3)
- DUSP6 (dual specificity phosphatase 6)
- PLAUR (plasminogen activator, urokinase receptor)
- GPT2 (glutamic--pyruvic transaminase 2)
- NAV3 (neuron navigator 3)
- ONECUT2 (one cut homeobox 2)

Down-regulated or lower (146):
- ABAT (4-aminobutyrate aminotransferase)
- ABCA3 (ATP binding cassette subfamily A member 3)
- ABCC9 (ATP binding cassette subfamily C member 9)
- ABHD17C (abhydrolase domain containing 17C, depalmitoylase)
- ADAMTS7 (ADAM metallopeptidase with thrombospondin type 1 motif 7)
- ADGRF1 (adhesion G protein-coupled receptor F1)
- ADGRG6 (adhesion G protein-coupled receptor G6)
- AGFG2 (ArfGAP with FG repeats 2)
- ALDH1A2 (aldehyde dehydrogenase 1 family member A2)
- ALDH1A3 (aldehyde dehydrogenase 1 family member A3)
- ALDH3B1 (aldehyde dehydrogenase 3 family member B1)
- ANTXR1 (ANTXR cell adhesion molecule 1)
- AOC1 (amine oxidase copper containing 1)
- APOL2 (apolipoprotein L2)
- ASAP3 (ArfGAP with SH3 domain, ankyrin repeat and PH domain 3)
- ATF6B (activating transcription factor 6 beta)
- ATP23 (ATP23 metallopeptidase and ATP synthase assembly factor homolog)
- AXIN2 (axin 2)
- BDNF (brain derived neurotrophic factor)
- BHMT (betaine--homocysteine S-methyltransferase)
- CA8 (carbonic anhydrase 8 (inactive))
- CACNA2D2 (calcium voltage-gated channel auxiliary subunit alpha2delta 2)
- CCDC85B (coiled-coil domain containing 85B)
- CCN3 (cellular communication network factor 3)
- CCND3 (cyclin D3)
- CDK6 (cyclin dependent kinase 6)
- CDON (cell adhesion associated, oncogene regulated)
- CHST12 (carbohydrate sulfotransferase 12)
- CLIC3 (CLIC family member 3)
- CLN3 (CLN3 lysosomal/endosomal transmembrane protein, battenin)
- CLTCL1 (clathrin heavy chain like 1)
- COBL (cordon-bleu WH2 repeat protein)
- CPOX (coproporphyrinogen oxidase)
- CR2 (complement C3d receptor 2)
- CRIPT (CXXC repeat containing interactor of PDZ3 domain)
- CRYBG2 (crystallin beta-gamma domain containing 2)
- CTDSPL (CTD small phosphatase like)
- CYBRD1 (cytochrome b reductase 1)
- CYP1A1 (cytochrome P450 family 1 subfamily A member 1)
- DDX46 (DEAD-box helicase 46)
- DHRS3 (dehydrogenase/reductase 3)
- DNAH2 (dynein axonemal heavy chain 2)
- DSE (dermatan sulfate epimerase)
- E2F2 (E2F transcription factor 2)
- E2F8 (E2F transcription factor 8)
- ELF3 (E74 like ETS transcription factor 3)
- EPHB3 (EPH receptor B3)
- EPN3 (epsin 3)
- ERBB3 (erb-b2 receptor tyrosine kinase 3)
- FADS1 (fatty acid desaturase 1)
- FAM117A (family with sequence similarity 117 member A)
- FAM124A (family with sequence similarity 124 member A)
- FDFT1 (farnesyl-diphosphate farnesyltransferase 1)
- FGFBP1 (fibroblast growth factor binding protein 1)
- FTL (ferritin light chain)
- FUNDC1 (FUN14 domain containing 1)
- FYN (FYN proto-oncogene, Src family tyrosine kinase)
- FZD7 (frizzled class receptor 7)
- GALNT5 (polypeptide N-acetylgalactosaminyltransferase 5)
- GKAP1 (G kinase anchoring protein 1)
- GLT8D1 (glycosyltransferase 8 domain containing 1)
- GNAI1 (G protein subunit alpha i1)
- GPC1 (glypican 1)
- GPRC5C (G protein-coupled receptor class C group 5 member C)
- GRAMD1A (GRAM domain containing 1A)
- GREB1 (growth regulating estrogen receptor binding 1)
- HMGCR (3-hydroxy-3-methylglutaryl-CoA reductase)
- HMGCS1 (3-hydroxy-3-methylglutaryl-CoA synthase 1)
- IDI1 (isopentenyl-diphosphate delta isomerase 1)
- IFI30 (IFI30 lysosomal thiol reductase)
- IFIT1 (interferon induced protein with tetratricopeptide repeats 1)
- IL17RB (interleukin 17 receptor B)
- INAVA (innate immunity activator)
- JPT1 (Jupiter microtubule associated homolog 1)
- KITLG (KIT ligand)
- KLF2 (KLF transcription factor 2)
- KLHL15 (kelch like family member 15)
- KMT2B (lysine methyltransferase 2B)
- LAMB2 (laminin subunit beta 2)
- LRFN3 (leucine rich repeat and fibronectin type III domain containing 3)
- LZTS1 (leucine zipper tumor suppressor 1)
- MCPH1 (microcephalin 1)
- MICB (MHC class I polypeptide-related sequence B)
- MRC2 (mannose receptor C-type 2)
- MSMO1 (methylsterol monooxygenase 1)
- MVK (mevalonate kinase)
- MYL9 (myosin light chain 9)
- NDRG2 (NDRG family member 2)
- NECTIN1 (nectin cell adhesion molecule 1)
- NGFR (nerve growth factor receptor)
- NOTCH3 (notch receptor 3)
- NPHP3 (nephrocystin 3)
- NR3C1 (nuclear receptor subfamily 3 group C member 1)
- NRIP1 (nuclear receptor interacting protein 1)
- PALM3 (paralemmin 3)
- PCSK9 (proprotein convertase subtilisin/kexin type 9)
- PDIA4 (protein disulfide isomerase family A member 4)
- PDP1 (pyruvate dehydrogenase phosphatase catalytic subunit 1)
- PEG10 (paternally expressed 10)
- PITX2 (paired like homeodomain 2)
- PRR36 (proline rich 36)
- PTPRU (protein tyrosine phosphatase receptor type U)
- REEP1 (receptor accessory protein 1)
- RGN (regucalcin)
- RILPL2 (Rab interacting lysosomal protein like 2)
- RND3 (Rho family GTPase 3)
- RNF111 (ring finger protein 111)
- RUFY3 (RUN and FYVE domain containing 3)
- SAYSD1 (SAYSVFN motif domain containing 1)
- SCD (stearoyl-CoA desaturase)
- SCNN1A (sodium channel epithelial 1 subunit alpha)
- SDC1 (syndecan 1)
- SDC4 (syndecan 4)
- SEMA6B (semaphorin 6B)
- SGCB (sarcoglycan beta)
- SLC29A1 (solute carrier family 29 member 1 (Augustine blood group))
- SLC35A4 (solute carrier family 35 member A4)
- SLC4A11 (solute carrier family 4 member 11)
- SLC6A6 (solute carrier family 6 member 6)
- SMAD3 (SMAD family member 3)
- SORT1 (sortilin 1)
- SQLE (squalene epoxidase)
- SRCIN1 (SRC kinase signaling inhibitor 1)
- SREBF2 (sterol regulatory element binding transcription factor 2)
- STARD4 (StAR related lipid transfer domain containing 4)
- STEAP3 (STEAP3 metalloreductase)
- SULF2 (sulfatase 2)
- SVBP (small vasohibin binding protein)
- SYBU (syntabulin)
- SYTL2 (synaptotagmin like 2)
- SYTL3 (synaptotagmin like 3)
- TCP11L1 (t-complex 11 like 1)
- TGFBR3 (transforming growth factor beta receptor 3)
- TMEM131L (transmembrane 131 like)
- TMX2 (thioredoxin related transmembrane protein 2)
- TNS3 (tensin 3)
- TRIM29 (tripartite motif containing 29)
- TSPYL4 (TSPY like 4)
- TXNDC16 (thioredoxin domain containing 16)
- TYRO3 (TYRO3 protein tyrosine kinase)
- WLS (Wnt ligand secretion mediator)
- ZFP30 (ZFP30 zinc finger protein)
- ZNF480 (zinc finger protein 480)
- ZNF628 (zinc finger protein 628)
- ZNF91 (zinc finger protein 91)
- ZSWIM6 (zinc finger SWIM-type containing 6)

Gene set: Vemurafenib
